Organism: Homo sapiens
Source: Enrichr library LINCS L1000 Chem Pert
Set type: genes differentially expressed after treatment with a drug or compound
Resource: https://clue.io/

Up-regulated or higher (121):
- ASRGL1 (asparaginase and isoaspartyl peptidase 1)
- GNL3L (G protein nucleolar 3 like)
- CTRB2 (chymotrypsinogen B2)
- CCL25 (C-C motif chemokine ligand 25)
- ATXN2L (ataxin 2 like)
- PPIA (peptidylprolyl isomerase A)
- CCDC25 (coiled-coil domain containing 25)
- XPO7 (exportin 7)
- FAM234B (family with sequence similarity 234 member B)
- FXR1 (FMR1 autosomal homolog 1)
- EHBP1 (EH domain binding protein 1)
- IL16 (interleukin 16)
- PPP2R5D (protein phosphatase 2 regulatory subunit B'delta)
- KDM4B (lysine demethylase 4B)
- NFIB (nuclear factor I B)
- GABBR1 (gamma-aminobutyric acid type B receptor subunit 1)
- NTRK2 (neurotrophic receptor tyrosine kinase 2)
- RAD50 (RAD50 double strand break repair protein)
- APMAP (adipocyte plasma membrane associated protein)
- SKP1 (S-phase kinase associated protein 1)
- PRDM2 (PR/SET domain 2)
- BAHCC1 (BAH domain and coiled-coil containing 1)
- ANXA2P2 (annexin A2 pseudogene 2)
- CADM4 (cell adhesion molecule 4)
- IFNA2 (interferon alpha 2)
- CCND2 (cyclin D2)
- ODAD2 (outer dynein arm docking complex subunit 2)
- TAF1D (TATA-box binding protein associated factor, RNA polymerase I subunit D)
- ODR4 (odr-4 GPCR localization factor homolog)
- KLHL35 (kelch like family member 35)
- AAK1 (AP2 associated kinase 1)
- P4HA2 (prolyl 4-hydroxylase subunit alpha 2)
- ANAPC5 (anaphase promoting complex subunit 5)
- IGFBP1 (insulin like growth factor binding protein 1)
- ANXA2P1 (annexin A2 pseudogene 1)
- C2CD2L (C2CD2 like)
- ATN1 (atrophin 1)
- CDC14A (cell division cycle 14A)
- WASHC3 (WASH complex subunit 3)
- CCNC (cyclin C)
- ADCY2 (adenylate cyclase 2)
- KHDRBS2 (KH RNA binding domain containing, signal transduction associated 2)
- KHDRBS1 (KH RNA binding domain containing, signal transduction associated 1)
- VAPB (VAMP associated protein B and C)
- C2CD5 (C2 calcium dependent domain containing 5)
- KLHL22 (kelch like family member 22)
- ITSN2 (intersectin 2)
- PPFIBP2 (PPFIB scaffold protein 2)
- ELOC (elongin C)
- CLPP (caseinolytic mitochondrial matrix peptidase proteolytic subunit)
- EIF4B (eukaryotic translation initiation factor 4B)
- CDC14B (cell division cycle 14B)
- ALDH1A3 (aldehyde dehydrogenase 1 family member A3)
- BAIAP3 (BAI1 associated protein 3)
- HES1 (hes family bHLH transcription factor 1)
- GORASP2 (golgi reassembly stacking protein 2)
- HHLA1 (HHLA1 neighbor of OC90)
- IGFBP2 (insulin like growth factor binding protein 2)
- TRIM13 (tripartite motif containing 13)
- CBLL1 (Cbl proto-oncogene like 1)
- AKAP13 (A-kinase anchoring protein 13)
- CLCNKB (chloride voltage-gated channel Kb)
- TAF1A (TATA-box binding protein associated factor, RNA polymerase I subunit A)
- AGK (acylglycerol kinase)
- TGM2 (transglutaminase 2)
- DHRS12 (dehydrogenase/reductase 12)
- RBM12B (RNA binding motif protein 12B)
- ATP6V0C (ATPase H+ transporting V0 subunit c)
- CNOT4 (CCR4-NOT transcription complex subunit 4)
- PDE4DIP (phosphodiesterase 4D interacting protein)
- DOK4 (docking protein 4)
- PLXNB2 (plexin B2)
- ABHD5 (abhydrolase domain containing 5, lysophosphatidic acid acyltransferase)
- RECK (reversion inducing cysteine rich protein with kazal motifs)
- PTGDR (prostaglandin D2 receptor)
- FAM168A (family with sequence similarity 168 member A)
- ANKRD26 (ankyrin repeat domain 26)
- GREM2 (gremlin 2, DAN family BMP antagonist)
- DNAJC6 (DnaJ heat shock protein family (Hsp40) member C6)
- FASTKD5 (FASTK mitochondrial RNA regulator 5)
- AURKA (aurora kinase A)
- MAPKAPK2 (MAPK activated protein kinase 2)
- CDT1 (chromatin licensing and DNA replication factor 1)
- CENPN (centromere protein N)
- KIAA0753 (KIAA0753)
- DPM2 (dolichyl-phosphate mannosyltransferase subunit 2, regulatory)
- ALDOB (aldolase, fructose-bisphosphate B)
- CA14 (carbonic anhydrase 14)
- NPM1 (nucleophosmin 1)
- CASKIN2 (CASK interacting protein 2)
- TM4SF1 (transmembrane 4 L six family member 1)
- APAF1 (apoptotic peptidase activating factor 1)
- GNAO1 (G protein subunit alpha o1)
- GRID2 (glutamate ionotropic receptor delta type subunit 2)
- SLC27A3 (solute carrier family 27 member 3)
- ARID4A (AT-rich interaction domain 4A)
- KNG1 (kininogen 1)
- BCL11A (BCL11 transcription factor A)
- DLGAP2 (DLG associated protein 2)
- ATXN2 (ataxin 2)
- DNTTIP2 (deoxynucleotidyltransferase terminal interacting protein 2)
- DPT (dermatopontin)
- ADH5 (alcohol dehydrogenase 5 (class III), chi polypeptide)
- ATP2C1 (ATPase secretory pathway Ca2+ transporting 1)
- APEH (acylaminoacyl-peptide hydrolase)
- CHML (CHM like Rab escort protein)
- SCYL3 (SCY1 like pseudokinase 3)
- NR1H2 (nuclear receptor subfamily 1 group H member 2)
- RSU1 (Ras suppressor protein 1)
- ARHGDIA (Rho GDP dissociation inhibitor alpha)
- ZKSCAN5 (zinc finger with KRAB and SCAN domains 5)
- ATP6V0E1 (ATPase H+ transporting V0 subunit e1)
- H2BC4 (H2B clustered histone 4)
- LAPTM4A (lysosomal protein transmembrane 4 alpha)
- GET1 (guided entry of tail-anchored proteins factor 1)
- EI24 (EI24 autophagy associated transmembrane protein)
- ENPP1 (ectonucleotide pyrophosphatase/phosphodiesterase 1)
- SPAG4 (sperm associated antigen 4)
- STX1A (syntaxin 1A)
- SHB (SH2 domain containing adaptor protein B)
- CD28 (CD28 molecule)

Down-regulated or lower (65):
ACAA1, AFDN-DT, AK2, ARHGAP28, ARMH3, ASIC2, ATG4B, ATP2A3, BMP7, BRWD1, BSPRY, CA12, CADM4, CBFA2T2, CBX8, CCND3, CCR9, CD320, CD59, CDC16, CDK2, CEACAM7, CENPC, CNIH1, COG7,
COL11A2, CRYZL1, CSNK1A1, CTNNA1, CUL4B, CYLD, DKK3, DNAJC1, DSG2, DTYMK, EGFL6, EHD2, EML3, FHL2, FRZB, G6PC2, HCG4B, HFE, HMG20B, HNF4A, HSPH1, IGHM, IL1R1, JPT2, KLHL21,
MELK, MTERF3, NAXD, NOTCH1, NRG1, NUDT7, PLEKHH3, PPIL2, PRAF2, PTPRF, SPDL1, TMEM267, USP22, XBP1, ZNF586

Gene set: CPC006 PL21 6H-zm 336372-102.71
